Organism: Homo sapiens
Source: Enrichr library LINCS L1000 Chem Pert
Set type: genes differentially expressed after treatment with a drug or compound
Resource: https://clue.io/

Up-regulated or higher (76):
- TCF12 (transcription factor 12)
- FLT1 (fms related receptor tyrosine kinase 1)
- DCSTAMP (dendrocyte expressed seven transmembrane protein)
- AURKA (aurora kinase A)
- DNAJC12 (DnaJ heat shock protein family (Hsp40) member C12)
- EIF3M (eukaryotic translation initiation factor 3 subunit M)
- PNLIPRP2 (pancreatic lipase related protein 2 (gene/pseudogene))
- SSBP2 (single stranded DNA binding protein 2)
- WWOX (WW domain containing oxidoreductase)
- CEP76 (centrosomal protein 76)
- ATP2A3 (ATPase sarcoplasmic/endoplasmic reticulum Ca2+ transporting 3)
- WASHC3 (WASH complex subunit 3)
- CNNM3 (cyclin and CBS domain divalent metal cation transport mediator 3)
- SLC27A3 (solute carrier family 27 member 3)
- TCTN3 (tectonic family member 3)
- ZNF132 (zinc finger protein 132)
- EIF2S1 (eukaryotic translation initiation factor 2 subunit alpha)
- ST8SIA2 (ST8 alpha-N-acetyl-neuraminide alpha-2,8-sialyltransferase 2)
- TRAK2 (trafficking kinesin protein 2)
- PTK2B (protein tyrosine kinase 2 beta)
- PDE4DIP (phosphodiesterase 4D interacting protein)
- PMPCA (peptidase, mitochondrial processing subunit alpha)
- DOCK6 (dedicator of cytokinesis 6)
- IER3IP1 (immediate early response 3 interacting protein 1)
- DNMT1 (DNA methyltransferase 1)
- ARTN (artemin)
- FN1 (fibronectin 1)
- FAM234B (family with sequence similarity 234 member B)
- NR2F6 (nuclear receptor subfamily 2 group F member 6)
- NPBWR2 (neuropeptides B and W receptor 2)
- KIF18B (kinesin family member 18B)
- WSB2 (WD repeat and SOCS box containing 2)
- WNT7A (Wnt family member 7A)
- XPNPEP1 (X-prolyl aminopeptidase 1)
- XPNPEP2 (X-prolyl aminopeptidase 2)
- EPS8 (EGFR pathway substrate 8, signaling adaptor)
- TPD52L2 (TPD52 like 2)
- ZWINT (ZW10 interacting kinetochore protein)
- APBB2 (amyloid beta precursor protein binding family B member 2)
- PTMA (prothymosin alpha)
- DPF2 (double PHD fingers 2)
- ZXDB (zinc finger X-linked duplicated B)
- TNFRSF11B (TNF receptor superfamily member 11b)
- CEP57 (centrosomal protein 57)
- FLNA (filamin A)
- MACF1 (microtubule actin crosslinking factor 1)
- PMP22 (peripheral myelin protein 22)
- PIN1 (peptidylprolyl cis/trans isomerase, NIMA-interacting 1)
- CDC5L (cell division cycle 5 like)
- TBPL1 (TATA-box binding protein like 1)
- ADCY2 (adenylate cyclase 2)
- PRR16 (proline rich 16)
- KLK13 (kallikrein related peptidase 13)
- SFRP1 (secreted frizzled related protein 1)
- CYLD (CYLD lysine 63 deubiquitinase)
- TBC1D1 (TBC1 domain family member 1)
- TJP3 (tight junction protein 3)
- PLCE1 (phospholipase C epsilon 1)
- CPD (carboxypeptidase D)
- KERA (keratocan)
- CRBN (cereblon)
- DUSP6 (dual specificity phosphatase 6)
- PKLR (pyruvate kinase L/R)
- COPS7B (COP9 signalosome subunit 7B)
- ASRGL1 (asparaginase and isoaspartyl peptidase 1)
- ZXDC (ZXD family zinc finger C)
- DDX31 (DEAD-box helicase 31)
- CCL25 (C-C motif chemokine ligand 25)
- CMAS (cytidine monophosphate N-acetylneuraminic acid synthetase)
- SNX11 (sorting nexin 11)
- ATAD2 (ATPase family AAA domain containing 2)
- ST3GAL6 (ST3 beta-galactoside alpha-2,3-sialyltransferase 6)
- LHX1 (LIM homeobox 1)
- LMO4 (LIM domain only 4)
- PNLIPRP1 (pancreatic lipase related protein 1)
- ITGB3 (integrin subunit beta 3)

Down-regulated or lower (48):
- ACBD3 (acyl-CoA binding domain containing 3)
- ADAM28 (ADAM metallopeptidase domain 28)
- ALOX5 (arachidonate 5-lipoxygenase)
- ANAPC5 (anaphase promoting complex subunit 5)
- APBA1 (amyloid beta precursor protein binding family A member 1)
- ARHGAP28 (Rho GTPase activating protein 28)
- ARID3B (AT-rich interaction domain 3B)
- ARIH1 (ariadne RBR E3 ubiquitin protein ligase 1)
- ARTN (artemin)
- BAHD1 (bromo adjacent homology domain containing 1)
- BCAT1 (branched chain amino acid transaminase 1)
- BEX4 (brain expressed X-linked 4)
- BMP10 (bone morphogenetic protein 10)
- C1orf35 (chromosome 1 open reading frame 35)
- C6orf62 (chromosome 6 open reading frame 62)
- CA3 (carbonic anhydrase 3)
- CADM4 (cell adhesion molecule 4)
- CALM1 (calmodulin 1)
- CASP6 (caspase 6)
- CCL5 (C-C motif chemokine ligand 5)
- CENPS (centromere protein S)
- CHRNG (cholinergic receptor nicotinic gamma subunit)
- CLDN15 (claudin 15)
- CPN2 (carboxypeptidase N subunit 2)
- CREBL2 (cAMP responsive element binding protein like 2)
- CRTAP (cartilage associated protein)
- CYP51A1 (cytochrome P450 family 51 subfamily A member 1)
- DCAF8 (DDB1 and CUL4 associated factor 8)
- DMWD (DM1 locus, WD repeat containing)
- DTNA (dystrobrevin alpha)
- EPB41L1 (erythrocyte membrane protein band 4.1 like 1)
- EPOR (erythropoietin receptor)
- ESRRA (estrogen related receptor alpha)
- FMO2 (flavin containing dimethylaniline monoxygenase 2)
- FOXD2 (forkhead box D2)
- HAVCR1 (hepatitis A virus cellular receptor 1)
- HLF (HLF transcription factor, PAR bZIP family member)
- IDH2 (isocitrate dehydrogenase (NADP(+)) 2)
- LDHC (lactate dehydrogenase C)
- LILRA6 (leukocyte immunoglobulin like receptor A6)
- MAMLD1 (mastermind like domain containing 1)
- NMT1 (N-myristoyltransferase 1)
- NPR2 (natriuretic peptide receptor 2)
- NUBP2 (NUBP iron-sulfur cluster assembly factor 2, cytosolic)
- PPP2R3C (protein phosphatase 2 regulatory subunit B''gamma)
- SLC14A2 (solute carrier family 14 member 2)
- SLC25A16 (solute carrier family 25 member 16)
- SLC35F6 (solute carrier family 35 member F6)

Gene list: CPC006 SKMEL1 6H-dl-pdmp-64.0
